# LJP005 BT20 24H-radicicol-1.11

Organism: Homo sapiens
Source: Enrichr library LINCS L1000 Chem Pert
Set type: genes differentially expressed after treatment with a drug or compound
Resource: https://clue.io/

Up-regulated or higher (50):
ABHD4, ACSL1, ADGRG2, AKR1B10, ATF5, ATP1B1, AURKA, BAG3, CA12, CBR3, CDK19, CHI3L1, CLIC2, CST3, CTSL, DNAJB1, DNTTIP2, ENPP4, EPHX1, FAM162A, FTH1, GDF15, GHITM, GLUL, GPC3,
GPR37, GPX3, H2BC12, HSD11B1, HSD17B6, HSPA8, IDS, KDM3A, NPTX2, NRIP3, P4HA1, PDZD8, PLOD2, PLPP3, RYBP, SELENOP, SIK1, SLC7A11, SLIT2, THUMPD1, TOMM70, UCHL1, USP14, XIST, ZNF331

Down-regulated or lower (78):
ACD, ACOT9, ACTN1, AGR2, ALDH1A3, CAPN1, CD24, CD36, CD9, CHGB, COL9A3, CYP1A1, DAAM1, DHFR, DMD, DPYSL3, DSP, EGFR, FABP4, FAM30A, FHL2, FLNA, GADD45A, GSN, HDAC9,
HMOX1, IER3, IGHM, IGKC, ITGA6, ITGB4, ITM2A, JPT1, KCTD12, KRT19, LGALS3, LMCD1, LTF, MAGEA3, MAGEA6, MCM4, MCM6, MSRA, MVP, MYC, MYOF, NES, NID1, NRIP1, NRN1,
OAT, OLFML2A, PIEZO1, PLS3, PRKAR2B, PRKCD, PRSS2, PSMB9, RAB31, S100A11, SERPINB1, SLC5A6, SNAI2, SRSF1, TARBP1, TFPI2, THBS1, TM4SF1, TOX3, TP53I3, TPM1, TPM2, TRIM2, TUBB6, VCAN,
YWHAH, ZEB2, ZFPM2
